# diltiazem-5309

Organism: Homo sapiens
Source: Harmonizome dataset CMAP Signatures of Differentially Expressed Genes for Small Molecules
Set type: small molecule perturbation
Association: gene-small molecule associations by differential expression of gene following small molecule perturbation
Measurement: gene expression by microarray

Increased expression (98):
ABCA7 ADGRE5 AFAP1 AKAP17A ALCAM ARHGDIA ARID4B ATP11A B3GALT4 BAHCC1 BCKDHB BCL9 BTF3P11 BTN2A2 CACNB3 CDHR1 CDK19 CENPO CEP162 CIC CLCN7 CLUHP3 DOK1 DTNA EGFR
ENTREP1 ESR1 FBXO22 FBXO9 FER FNDC3A GADD45G GATA4 GRM1 GTF2A1 HDLBP HLA-B HNMT IFT70A ING4 IRF4 KIF1C KRIT1 LRRC20 LSM4 LYST MAP3K9 MAP4 MAST3 MEAK7
MFN2 MIEF1 NAB2 NFKBIB NRGN OPA3 OSTF1 PACS1 PAFAH2 PCNX1 PDAP1 PDGFA PDLIM7 PLA2G3 PPP1R12B PPP5C PRDX2 PRKACA PRR4 RAB3A RAB6A RBPMS REX1BD RGS10 RNF19B
RNF2 RNF6 ROM1 S100A4 SLC8B1 SOX12 STK38L SUZ12P1 TDRKH TFE3 TIMM22 TMEM259 TNS2 TPMT TREX1 UBE3A USP34 VAX2 VPS53 ZFP36L2 ZNF24 ZNF304 ZNF783

Decreased expression (98):
FOXC1 ZNF586 PP14571 ZNF7 SNHG3 ACADSB DUSP5 CWF19L1 HTT WWC2 BRD9 PLEKHA1 YJU2 CCDC6 MEIS1 SPHK1 NME3 MYO9A SNIP1 LINC00115 TMEM39B ZC3H12A TPST1 FGGY KCNK15
PTK6 SUPT3H CCDC25 STARD13 PPT2 GALNT14 EGLN2 AGPAT3 ASAP1 PTCD2 USP21 SHPK NCBP3 MAFB RNF31 ZNHIT2 GRAMD4 MED15 RFTN1 CLSPN LCP1 ABTB2 INAVA POLR3D NUDT13
PNRC1 PIGH MAPKBP1 LRFN4 FCHSD2 GPRASP1 SIK1 ILK RNF113A TDRD1 ZNF692 FOXRED2 CHPF XAB2 TWSG1 SRSF4 ZNF557 ZNF331 AXIN1 HIRIP3 MXRA7 LOC390998 PAM16 GAB2 ANKRD10
ZNF8 HAUS7 ZNF282 ANKFY1 CTSV PRKRIP1 CNP POMZP3 GAA LAMA3 PPP1R3C EVPL MITF COL9A2 SLC38A12 RNASEL ZNF862 ZNF106 MMP9 TNFSF13 PIKFYVE LRCH1 PIGZ
